# CHRM1 knockdown 96h PC3

Organism: Homo sapiens
Source: Enrichr library L1000 Kinase and GPCR Perturbations
Set type: genes differentially expressed after knockdown, knockout, mutation or overexpression of the named gene
Resource: https://clue.io/

Up-regulated or higher (300):
ABHD4, ACKR2, ACSBG1, ACTA2, ACVRL1, ADAM3A, ADAMTS1, ADO, AGGF1, ALAS1, ALLC, ANKRD7, ANP32A-IT1, APBB2, APOC2, ARHGAP28, ARHGEF38, ARTN, ATP2B3, AVPR1A, B3GALT2, B9D1, BCORL1, BET1L, BRF1,
BRMS1, BTG2, BTRC, C10orf95, CA7, CABP1, CABP2, CALY, CCAR2, CD180, CD58, CDHR2, CDK17, CDKL2, CEACAM6, CELSR1, CH25H, CHD5, CHRNB4, COL4A4, CPLANE2, CPNE6, CTBP2, DAB1, DAGLA,
DCAKD, DELEC1, DENND2D, DIAPH2-AS1, DLEU1, DLGAP2, DNAJB2, DNAJC11, DOC2B, DOK3, DRC11, DRICH1, DSCR4, DTX3, EFCAB14, ELOA2, ELP4, EMP3, ENTPD7, ENTREP2, EPB41L4B, EPB41L5, EPHA3, EPM2A, ERICH1,
EVI5, FAM20B, FBP1, FBXL8, FBXO46, FBXW12, FCGR1A, FETUB, FGFR2, FLJ11292, FLJ13224, FLJ20712, FLJ42627, FOXF2, GABRA5, GABRR1, GAD2, GADD45G, GBX1, GDF11, GDNF, GDPD2, GFM1, GFRA2, GFRA3,
GJB3, GJD2, GLRA1, GNL2, GPALPP1, GPC1, GPR137, GPR27, GPR63, GPRIN2, GRM7, GSTA3, GSTT4, GUCA2B, H1-1, H2AC14, H2AC4, H2BC10, H2BC11, H2BC14, H2BC7, H3C12, H3C6, H3C8, H4C13,
H4C4, H4C5, HCRTR2, HES2, HLA-DOA, HOXA5, HPCAL4, HRC, HRK, HSF1, HTR7P1, HYAL3, ICE1, IFNGR2, IFT140, IGF2BP2, IGKV1-5, IL37, IMP4, IQCK, KCNJ4, KCNQ3, KDM6B, KDSR, KIF16B,
KIF5A, KLHL1, KLHL4, KLK5, KRT32, KSR1, LGI1, LHCGR, LINC00652, LINC01587, LOC100130354, LOC100287387, LOC79999, LPAL2, LRRC31, MAGEB4, MAGEL2, MAP2K1, MAP2K5, MAPK9, MARF1, MARK3, MIP, MIR622, MISP,
MMP17, MRPL41, MRPS18C, MT1F, MTMR1, MTRF1L, MYBPC3, MYL9, MYO1A, MYO1D, MYOZ3, NAG18, NCDN, NEIL1, NENF, NOP14, NOP16, NOS1, NR3C1, NR5A1, OPRK1, OR2C1, OR2H2, OR2W1, OR3A3,
OSBPL10, P2RX5, P2RY4, PAWR, PBXIP1, PCDHA6, PCDHGA1, PCK2, PDCD4, PDE12, PDE6A, PDHA1, PDP1, PDZD7, PIK3C3, PIK3CD, PLA2R1, PLAC4, PLCXD1, PLEKHA8P1, PLSCR2, PNRC1, PPARA, PPP4R4, PRDM10,
PRDM12, PRG3, PRKCQ, PRORP, PSG3, RAB35, RAD1, RAD54B, RALGPS2, RAP1GAP, RAP2A, RBM41, RBMXL2, ROBO3, RPL10, RPUSD2, RUNX1, RUNX2, S100A1, SAYSD1, SCAMP5, SCN11A, SCUBE3, SDHB, SEPTIN4,
SERBP1, SERTAD2, SH2D3A, SLC12A6, SLC1A3, SLC22A2, SLC35A1, SLC6A9, SLC75A1, SLC7A10, SMG7-AS1, SOX12, SOX2, SP3P, SPAG8, SPATA31F2P, STK17A, STX8, SUGP1, SWAP70, TACR1, TACR3, TBC1D8B, TMEM144, TMEM151B,
TMEM158, TOX4, TRADD, TRAF6, TRIM13, TRIM46, TRPM1, TSPAN2, TUT4, UBE2J1, UPF2, VDR, VHL, VTN, WDR25, WNT1, WNT6, ZBTB44, ZC3H7B, ZFP36, ZNF35, ZNF355P, ZNF408, ZNF611, ZXDB

Down-regulated or lower (300):
TRRAP, GNAT3, PDLIM4, NAA80, ABCE1, UBOX5, USP49, PCYT1A, TEDC2, MCOLN3, OPA1, FOXL1, BCL2A1, PIGC, COL6A1, LRP10, SNRPD3, RSAD1, PICK1, SGK2, TBX6, PRM2, PDIA5, SSNA1, TIMM8A,
ADAM22, PRAME, KEL, MCM3, RBM14, CDC14B, SLC39A9, TDG, MYD88, TLE1, RNF40, CNPY2, RPL21, DHRS7, CYLC2, NOL4, ASCC3, RPL32, CLK4, STAG3L4, RFPL3, GPX2, DNM2, ZMYND11, NPEPPS,
GREB1L, FBXO7, FNBP4, TMEM80, VSX1, IKBKB, USP10, CCDC7, SSTR1, MSH6, LRRC41, ELAVL2, OTUD3, ARAF, LTN1, KRTAP1-3, ETV4, ZNF3, UQCRC1, EEF1A1, SLC25A40, MAPK1IP1L, GDAP2, CSPG4, NRF1,
RARA, CLASRP, NAALAD2, HS3ST3B1, TCL6, CDK5, LMTK2, TENM4, FHL3, SH2B1, SMURF1, FLRT1, ABI3BP, LYRM1, EFCAB6, POLR2K, HPSE2, PLEKHH3, TYRO3, MUC8, SNCB, FBRS, RPS18, RPL7A, MTHFD1,
FARP2, DCAF17, OCRL, CDC45, GPATCH4, TIMELESS, SUV39H1, ZCWPW1, OR7E24, RPLP0, SIGMAR1, RECQL5, STAB2, PARK7, PIAS1, UBXN6, MFN1, ZIC4, SH3GL3, PRPF39, SLC36A1, CEP85, CD96, NEFL, MFAP3,
PHF2, CLCN7, SFI1, ERO1B, PTH1R, CYB561, PROS1, ERGIC3, RPA3, TAS2R7, LBR, SEC61A1, STUB1, AKAP5, SFMBT1, CST8, ANGEL2, AGFG2, CHRNA2, SLC9A3, SLC41A3, PWP1, KRT85, GRIP2, PLOD1,
THOC5, DLL3, SIRPB1, RNF8, NPDC1, PRDM16, ACTR6, ARMCX4, TTC13, YIF1B, CUL3, SNRPD1, ZNF816, PSG11, RCAN3, ZBTB48, SLC33A1, DCAF8, IGF2R, ITGB3, DBR1, RPS24, SPACA1, TTTY2, GINS1,
RPS4X, NAGPA, SCARA3, CYP1A1, TXNRD3, RNF126P1, PRC1, CAMKK2, KYAT1, ETV7, NABP2, SNX17, CD300C, AKAP4, PARP2, PLA2G6, PBRM1, MLL4, H1-10, MINDY1, FAM66D, CD8B, BORCS6, FTL, TYW1,
DCTD, SPG7, NPEPL1, MED18, ALG8, HACD3, ARL1, ZFYVE16, TRAV8-3, AZIN1, GOLGA6A, CENPF, PTCD1, CYTH3, DYNLRB1, INSL6, TNR, APEX1, COMMD4, TRIM10, FHL5, TSC2, SACM1L, MAGEA10, CNOT9,
COPG1, ARL4D, NELFA, TEP1, VPS28, IDI2-AS1, GMNN, RPS3A, PPP2R3C, AGPAT1, RBM26, YBX2, NAPA, ARIH2, FKBP6, TNK2, KIF25, FICD, ZNF271P, DNM1, ZNF197, KDM4C, TNS2, IL12A, HOXD13,
DPEP1, SOBP, KRIT1, ARPIN, ADPRH, GPR50, IFT88, CYLC1, RPA2, RPL23A, KIDINS220, TNP1, CD93, CALU, RHO, LMBR1L, RAB22A, SYNJ1, SPAST, NEK4, FANCC, RNF216, PRPS1L1, TRAFD1, LINC00474,
ADCK2, IL2, LAG3, KDM4D, C1orf159, UTP20, ZNF384, GRM1, PPP6R1, SIN3B, RPS27, GPR45, UBR7, FERRY3, VEGFD, BMI1, GGA2, FASLG, PCNA, TEX15, KIR3DX1, RAB11A, NISCH, NUP85, DUSP6
